Gene set: LJP008 PC3 24H-BIX-01294-10
Species: Homo sapiens
Database: Enrichr library LINCS L1000 Chem Pert
Set type: genes differentially expressed after treatment with a drug or compound
Resource: https://clue.io/

Up-regulated or higher (39):
ALDOC, TFPI, INSIG1, CSRP1, ANXA5, PNMA2, SYT1, SCD, HLA-DRA, PHLDA2, DPYSL2, HMOX1, MSMO1, CLU, GPNMB, PLEKHB1, HMGCS1, APOD, BZW2, PAN2, BNIP3, COL11A1, THBS1, NSDHL, LMO3,
BASP1, IGFBP6, MAFB, ME1, NEAT1, SQLE, AQP1, SC5D, TCTN1, SLC7A7, LDLR, FADS1, ANK3, SQSTM1

Down-regulated or lower (22):
- SUPV3L1 (Suv3 like RNA helicase)
- TSPAN7 (tetraspanin 7)
- AKR1B10 (aldo-keto reductase family 1 member B10)
- MAP4K4 (mitogen-activated protein kinase kinase kinase kinase 4)
- CXCL1 (C-X-C motif chemokine ligand 1)
- AUTS2 (activator of transcription and developmental regulator AUTS2)
- CD24 (CD24 molecule)
- G0S2 (G0/G1 switch 2)
- TFRC (transferrin receptor)
- MKNK2 (MAPK interacting serine/threonine kinase 2)
- SST (somatostatin)
- COL15A1 (collagen type XV alpha 1 chain)
- COL3A1 (collagen type III alpha 1 chain)
- GNA11 (G protein subunit alpha 11)
- WFDC1 (WAP four-disulfide core domain 1)
- ID1 (inhibitor of DNA binding 1)
- CCL20 (C-C motif chemokine ligand 20)
- EFHD2 (EF-hand domain family member D2)
- AKR1C3 (aldo-keto reductase family 1 member C3)
- GSTM3 (glutathione S-transferase mu 3)
- MLPH (melanophilin)
- MYBL1 (MYB proto-oncogene like 1)
